Organism: Mus musculus
Source: Enrichr library RNAseq Automatic GEO Signatures Mouse
Set type: genes differentially expressed between conditions of a GEO RNA-seq study

Up-regulated or higher (250):
Snap47 Fancd2 Smg6 Mrpl22 Plekhd1 Gal3st1 Psmc5 Vps25 Eif5a Ctc1 Cdk5rap3 Hps1 Mtmr14 Suclg1 Eif4enif1 Gid4 Mrpl19 Ogdh Chmp6 Gpat2 Mtfp1 Elac2 CN725425 Sult5a1 Fxr2
Cnot4 Pld6 Mrpl38 Kcnh6 Usp36 Itgb3 BC048403 Acsf3 Arhgdia Phb2 Gstk1 Lsm12 BC030867 Klk8 Drg1 Myo19 Snd1 Larp1 Tapbp Vma12 Med9 Chmp1a Vill Strada Pradc1
Rhof Tbc1d10a Ddx52 Gstm4 Fam98c Ifrd1 Wbp11 Mrm1 Srebf1 Tnpo3 Lrguk Erlec1 Smyd5 Snrnp27 Nsrp1 Mrpl10 Hdhd5 Pgs1 Sap30bp Aatf Sar1b Nxf3 Becn1 Stx8 Ddx56
Oas1c Pgk1-rs7 Fkbp4 Polr1a Aifm3 Kat2a Nipsnap1 Padi3 Tex261 Mrpl12 Gca Slc13a4 Stk10 A430033K04Rik Slc35b1 Dus1l Rffl Atp6v1f Tcf7 Etfrf1 Jagn1 Rpn1 Smarcd2 Tcn2 H2-K1
Mtnap1 Atp1b2 Vcf1 Esx1 Pold2 Immt Lpcat3 Ogg1 Gemin5 Spg7 Spn Tubg1 Myl4 Scml2 Coro6 Nop2 Ghdc Med11 Gfpt2 Tuba3b Srp68 Xtbd1 Spag7 Derl2 Tmem97
Mks1 Mb Ddrgk1 Ott Aup1 Il4i1 Trnt1 Slu7 Pipox Gps1 Thg1l Mad2l1 Tada2a Sec61a1 Dhx33 Mrps7 Usp9y Galk1 Phc1 Jmjd6 Eftud2 Stoml1 Zswim7 Dhx8 Dennd3
Tmem209 Ssbp1 Slc1a4 Nudcd2 Usp26 Gga3 Tprkb Abi3 Rangrf Nle1 Thumpd3 Tlcd1 Dmrtc1c2 Psmd3 Nherf1 Gm9443 Pltp Pex12 Haspin Ttc19 Trim41 H3f3b Mink1 Pigs Atpaf2
Slc46a1 Bend2 Bms1 Tepsin Hint1 Psme3 Rad51ap1 Dhrs13 Taf15 AU022751 Nek8 Engase Nup88 Gmpr Il17rc Nhp2 Ftsj3 Aplf Fam234b Edem1 Bst2 Cc2d1b Tcp11 Fbxw10 Nxn
Zmiz2 Arf5 Hpn C2cd5 Slc36a1 Rnft1 Myh3 Mettl2 1500009L16Rik Elp5 Pfas Slc2a5 Fthl17c Ssc4d Copg1 Mtif2 Fgfr1op2 Usp5 Nploc4 H2bc12 Smyd4 Upf1 Ap1b1 Shq1 Mrps35
Arrdc4 Mrps25 Cwc25 Nup85 Snf8 Ube2z Clgn Rbm28 Pcgf2 Lpin3 Nat8f4 Chmp3 Gosr1 Snrnp25 Clint1 Eefsec Mpdu1 Hibadh Bspry Cyct Edem2 Fgf17 Itfg2 Mapk9 Brk1

Down-regulated or lower (250):
Epm2aip1, Gm6483, Zbtb1, FUT10, Gm10557, Ctnnd2, 6820431F20Rik, Tulp4, Tenm3, Txlnb, Pcnp, Tnks, Tmem72, Mgat5, Polb, Cyp39a1, Elavl1, Pnisr, Kbtbd11, Jam3, Pkd2, Zfp865, Aspm, Ckap2, Crebzf,
Zfp28, Arpc3, Grik3, Abhd13, Gm28557, Gm15429, Bglap3, GM21833, Vps36, Pros1, Eny2, Tfdp1, Pbk, Amotl2, Gm14542, Heca, Naaladl2, Fbln1, Zranb2, Vdac3, Rrm1, Gm13237, Arpp19, RP23-417L14.6, Gm21092,
Sntg1, Irgq, 2510009E07Rik, Xab2, Noct, Foxo3, Gm18451, Trim35, Igf2bp2, Hjurp, Fubp1, Vmn2r55, Kif15, Ncoa6, Fbxo44, Klhl9, Gm42785, Lztfl1, Zdhhc3, Tmem117, Erlin2, Entrep2, Ddhd2, Tmed2b, Zfp40,
Zfp26, Zfp236, Dixdc1, Adcy2, Arglu1, BC035947, Vps37a, Nedd4, Asph, Kdm4b, Prrg1, Ermard, Atxn7l3b, Lix1, Agl, Hmgb2, Ccn1, Sall3, Tpt1-ps3, Hdac2, Septin2, Kat6a, Tead1, Sacm1l, Foxp2,
Zfp1009, Fat1, Esp6, Cacna2d4, Tnfsf13b, Gm2011, Phlpp1, Pcgf5, Gsk3b, Golga7, Zfp934, Ttc14, Zfp488, Nsmce2, Tyw3, Tm2d2, Cstf2t, Tsc22d1, Bmpr1a, Plag1, Mid1, Zfp553, Gm10643, Rasgrf2, Tenm4,
Lzic, Drp2, Stmn1, Cers3, Exosc7, Arhgap17, Slit2, Gm11839, Fam193a, Slc20a2, Gm17205, Rab11fip1, Shcbp1, Uty, A930004D18Rik, Tti2, Rsbn1, Gm13722, Pcm1, Pik3ca, Rasgrf1, Ice1, Gpat4, 3110053B16Rik, Ing1,
Plpbp, Map3k7, Rbm4, Ufsp2, Ankhd1, Gm7645, Ppp2cb, Rsrp1, Dynlt1c, Add3, Rbm4b, Zfp280d, 2610005L07Rik, Trim8, Cdkn2c, Wiz, Rnf19a, Champ1, Ing2, Usp46, Phf8, Wars2, Vsx2, Purg, Scube3,
Celsr1, Lca5l, Plxnb2, Rprd1a, Ddx17, Large1, Fbxw19, Hipk1, Mapre1, Gm11578, Arl5b, Wrn, Rnf20, Pcdhb5, Mipol1, 4930507D05Rik, Nktr, 1110059G10Rik, Gm21769, Slc38a6, Vim, Fyco1, GM9864, Anp32a, Sfrp1,
Rnpep, Msantd4, Gm21811, Gm8113, Zfp606, Pole3, Gm20472, Ogt, Baz1b, B430203G13Rik, Frg1, Pcbd2, Pcdhga1, Pcdhgb7, Cdc16, Prrc2b, Slc9d1, Zyg11b, Fxyd6, Pccb, Fbxo25, Ttc28, Vmn2r-ps54, Mgat3, Elob,
Ecm2, Cask, Gm20474, Atp11a, Adam1a, 9930111J21Rik2, Zfp518b, Gm43540, Rbm26, Gm10146, Unc5d, Eif4g2, Dctn6, Chml, Nynrin, Tmem47, Snx17, Mroh2a, Zfp329, Fgd4, Zscan4e, Ddx19a, Zfp445, Gm10273, Adgrg1

Gene set: Pcgf5 Required Neural Embryonic GSE95127 1
Study: GSE95127
